Organism: Homo sapiens
Source: Enrichr library LINCS L1000 Chem Pert
Set type: genes differentially expressed after treatment with a drug or compound
Resource: https://clue.io/

Up-regulated or higher (14):
ABCA5, AP3D1, CLEC16A, DERA, GUF1, HCG4B, HDC, ICAM3, NUBP2, SKP1, SLC5A6, SMNDC1, SYK, TRIM13

Down-regulated or lower (32):
- BATF (basic leucine zipper ATF-like transcription factor)
- NOL3 (nucleolar protein 3)
- HLA-DRA (major histocompatibility complex, class II, DR alpha)
- HLF (HLF transcription factor, PAR bZIP family member)
- APOE (apolipoprotein E)
- CFAP45 (cilia and flagella associated protein 45)
- APMAP (adipocyte plasma membrane associated protein)
- FLAD1 (flavin adenine dinucleotide synthetase 1)
- CRYGC (crystallin gamma C)
- DUSP4 (dual specificity phosphatase 4)
- ABL1 (ABL proto-oncogene 1, non-receptor tyrosine kinase)
- ARHGAP28 (Rho GTPase activating protein 28)
- DNAJC9 (DnaJ heat shock protein family (Hsp40) member C9)
- DKK3 (dickkopf Wnt signaling pathway inhibitor 3)
- CDK2 (cyclin dependent kinase 2)
- CA12 (carbonic anhydrase 12)
- DSG2 (desmoglein 2)
- ENPP1 (ectonucleotide pyrophosphatase/phosphodiesterase 1)
- RPL39L (ribosomal protein L39 like)
- ATF7IP (activating transcription factor 7 interacting protein)
- ADAM28 (ADAM metallopeptidase domain 28)
- CRYGB (crystallin gamma B)
- AP1M2 (adaptor related protein complex 1 subunit mu 2)
- ASF1A (anti-silencing function 1A histone chaperone)
- NAXD (NAD(P)HX dehydratase)
- TMEM230 (transmembrane protein 230)
- ITGA8 (integrin subunit alpha 8)
- CALM3 (calmodulin 3)
- CASKIN2 (CASK interacting protein 2)
- PIGB (phosphatidylinositol glycan anchor biosynthesis class B)
- HLTF (helicase like transcription factor)
- CDC14B (cell division cycle 14B)

Set: CPC014 PHH 24H-BRD-U33728988-10.0
